# CPC009 PC3 24H-BRD-K14939371-10.0

Organism: Homo sapiens
Source: Enrichr library LINCS L1000 Chem Pert
Set type: genes differentially expressed after treatment with a drug or compound
Resource: https://clue.io/

Up-regulated or higher (28):
- TAF1A (TATA-box binding protein associated factor, RNA polymerase I subunit A)
- PNP (purine nucleoside phosphorylase)
- CCND1 (cyclin D1)
- RSU1 (Ras suppressor protein 1)
- ARID1A (AT-rich interaction domain 1A)
- P4HA2 (prolyl 4-hydroxylase subunit alpha 2)
- CCND2 (cyclin D2)
- H2BC4 (H2B clustered histone 4)
- LINC00588 (long independently transcribed non-coding RNA 588)
- PVR (PVR cell adhesion molecule)
- DKFZP434A062 (uncharacterized LOC26102)
- DDX27 (DEAD-box helicase 27)
- H2BC5 (H2B clustered histone 5)
- LST1 (leukocyte specific transcript 1)
- LRFN4 (leucine rich repeat and fibronectin type III domain containing 4)
- DYRK2 (dual specificity tyrosine phosphorylation regulated kinase 2)
- RAD50 (RAD50 double strand break repair protein)
- CEP104 (centrosomal protein 104)
- ODR4 (odr-4 GPCR localization factor homolog)
- BAHCC1 (BAH domain and coiled-coil containing 1)
- DTNB (dystrobrevin beta)
- ACAN (aggrecan)
- EI24 (EI24 autophagy associated transmembrane protein)
- RGS5 (regulator of G protein signaling 5)
- L1CAM (L1 cell adhesion molecule)
- OGT (O-linked N-acetylglucosamine (GlcNAc) transferase)
- PROM1 (prominin 1)
- NRG1 (neuregulin 1)

Down-regulated or lower (23):
- CEP97 (centrosomal protein 97)
- DNASE2 (deoxyribonuclease 2, lysosomal)
- AKT3 (AKT serine/threonine kinase 3)
- AKT1 (AKT serine/threonine kinase 1)
- CDKN2D (cyclin dependent kinase inhibitor 2D)
- BABAM2 (BRISC and BRCA1 A complex member 2)
- EPHA3 (EPH receptor A3)
- COCH (cochlin)
- ATP6V0E1 (ATPase H+ transporting V0 subunit e1)
- AFF1 (ALF transcription elongation factor 1)
- MVB12B (multivesicular body subunit 12B)
- ATG5 (autophagy related 5)
- AP3D1 (adaptor related protein complex 3 subunit delta 1)
- NCK2 (NCK adaptor protein 2)
- GAPDH (glyceraldehyde-3-phosphate dehydrogenase)
- MYL9 (myosin light chain 9)
- IL13RA1 (interleukin 13 receptor subunit alpha 1)
- PGGHG (protein-glucosylgalactosylhydroxylysine glucosidase)
- EIF3M (eukaryotic translation initiation factor 3 subunit M)
- TSPAN3 (tetraspanin 3)
- CDKN1A (cyclin dependent kinase inhibitor 1A)
- CMKLR1 (chemerin chemokine-like receptor 1)
- CCDC33 (coiled-coil domain containing 33)
